Organism: Homo sapiens
Source: Enrichr library LINCS L1000 Chem Pert
Set type: genes differentially expressed after treatment with a drug or compound
Resource: https://clue.io/

Up-regulated or higher (107):
ABHD6 ACAA2 ACSF2 ADCY2 ADH5 AKAP13 ALDH9A1 ALDOA ALG8 ALPK1 AP2S1 APMAP ARHGAP12 ARID4B ASPH ATP2A3 ATP2B3 BAG3 BEX4 BRD3OS BRD4 C6orf47 CALY CAPG CAPN10
CCR1 CD84 CDC14B CDH3 CEACAM3 CENPS CEP76 CHD8 CLCNKB CMAS COPS7B COPS8 COPZ1 CPD CPOX CRB1 DDX31 DNAI2 DNAJB4 DRP2 DTNA DUSP6 DVL1 DYRK1B ENDOU
ENPP1 FBLN2 FKBP14 GYG2 HAVCR1 HLA-DRA HUS1 IFNA10 IGF1R IGHM IL27RA ITGB6 JUN LDLRAP1 MAPRE3 MARS1 NCK1 NR0B1 NR0B2 NR3C1 NR4A2 NRXN2 OAT OPRM1 PAX4
PLCE1 PLXNB2 POLR2I PRDM4 PRNP PROM1 PSG1 PTK2B PTMA REEP5 RRP1B SLC27A3 SLC5A6 SYNRG TBC1D1 TCF12 TM4SF1 TMEM230 UBE2C UBQLN2 UTP14A WASHC3 XK ZNF783 ZNF787
ZNF79 ZNHIT2 ZNHIT3 ZNHIT6 ZSWIM1 ZWILCH ZWINT

Down-regulated or lower (65):
GPR135 SEC61A2 EED GYG2 SMYD3 PPP1R17 RNPS1 ABCD3 RECK EGFR ZNF586 IPO13 APC2 DIAPH1 SPR KLHL21 DNAJC16 KLF3-AS1 RPN1 HSPH1 BCAN CDC42 TUBB6 PGRMC1 FUBP1
MELK DAG1 GP9 PSME2 SNTB2 ANGPTL2 ANO2 IGHM ASMTL-AS1 GATA3 PPIG COG2 C6orf62 DDX3X LYRM1 JMJD6 DHRS2 ASGR1 FOXP3 CDK6 CDC25B PRY BCAR3 CDK10 BABAM2
MAPKAPK2 DYRK1A ANO1 TOMM70 ATP8B4 HNRNPH2 GPR31 GNAI2 CIB2 ECEL1 ASGR2 CCHCR1 MYDGF NUS1P3 PCM1

Set: CPC006 H1299 6H-BRD-K15563106-177.600006104
